Metharbital
Homo sapiens, Enrichr library LINCS L1000 Chem Pert Consensus Sigs

Set type: genes differentially expressed after treatment with a drug or compound
Resource: https://maayanlab.cloud/sigcom-lincs/#/Download

Up-regulated or higher (244):
ACP5 ACTG2 ADAMDEC1 ADAMTS1 ADAMTS5 ADGRL2 ADIRF AGR2 AK1 AKR1C2 AKR7A2 AKT3 ALAD ALDH1A3 ALDH7A1 ANGPT1 ANPEP AOC1 AOPEP ARHGAP15 ASS1 ATP11B ATP1B3 ATP8A1 B3GNT2
BCL3 CAVIN1 CAVIN3 CCL5 CCNE2 CCR7 CD2 CD200 CD3D CD8A CD9 CDC20 CEMIP CENPC CETN2 CFAP20 CKS2 CLK4 CNN1 CNN3 COCH COL6A3 COL9A3 COPZ2 COX7B
CRABP1 CRIP2 CXCL13 CXCL9 CYP4B1 DEFA5 DLC1 DMAC2L DNM1L DOCK10 DPYD DZIP1 EAPP EDNRA EFEMP1 EFNB2 EHF EIF2S3 ELP5 EML1 ENPP2 EPHA3 EPHB2 ERAP2 EYA2
FAM13A FAM171A1 FHL1 FIS1 FKBP3 FMO2 FOXD1 FOXF1 GABRE GALNT12 GMFG GNAS GNG11 GPR183 GREM1 GSN GZMK HAT1 HGF HLA-DQA1 HMGB2 HPRT1 ICOS ID1 ID3
ID4 IFT20 IGFBP2 IL7R ITGAE IVNS1ABP JAM3 JCHAIN KCNN4 KLHL24 KLRB1 KRT13 LAMA4 LAMB1 LAMC1 LAMP3 LBH LEPR LMNA LOXL2 LPAR1 LPL LPXN LTBP2 MAB21L1
MAB21L2 MAF MAGEA3 MAGEA6 MAL MCAM MDFIC MED6 MEIS1 MEOX2 MGP MLF1 MMP12 MMP9 MUC5B MXRA7 MYL6B NBL1 NCK1 NDUFB1 NETO2 NID1 NID2 NR3C1 NR4A2
NR4A3 ODAM ODC1 OLFML2A PBX3 PCBP4 PCLAF PCNA PCOLCE2 PCP4 PDE4D PDZRN3 PEG10 PENK PFDN4 PHYH PKIA PLA2G2A PLCB1 PLCB4 PLN PLXND1 POSTN POU2AF1 PPARG
PPP1R13B PPP3CA PRKCA PRMT1 PRNP PRPF4 PRPS1 PSMD10 PTGER4 RARRES1 RBM7 REG1A REG3A RELB RGS1 RGS5 RIOX2 ROBO1 RPL35 RRAS RSRC1 S100A10 SDC2 SELENBP1 SFRP1
SINHCAF SLC12A2 SLC25A37 SLC4A1 SLIT2 SMAD6 SMAD7 SMURF2 SNRPB SNRPD2 SNRPG SOX11 SPOCK2 SPRY2 SSBP2 ST3GAL5 TASP1 TAX1BP3 TBC1D1 TBX2 TFRC TGFB1I1 TGFBI TGFBR2 TGM2
THBD TLE4 TMEM131L TMEM230 TMEM243 TMEM50B TMX4 TNS3 TOR1A TOX TPM2 TRMT112 TYMS UBE2E3 UBL3 VCAM1 XPO7 ZBTB10 ZNF331

Down-regulated or lower (248):
ABHD3, ABHD6, ABLIM1, ACSL1, ACSL4, ACSL5, ADM, ADO, AGT, AHNAK, AHSG, ALB, ALCAM, ANXA3, APOA1, APOB, AQP3, AQP9, ARG1, AZGP1, AZU1, B4GALT5, BEX1, BGN, BRINP2,
C3, C4BPA, C4BPB, CA2, CALML3, CAMP, CAPN2, CASP10, CCDC86, CCL20, CCND2, CD163, CD55, CD74, CGA, CHST15, CLDN1, CLDN10, CLEC2B, CLTB, CLU, COG2, COPS7A, CPB1, CPS1,
CPVL, CRABP2, CRCT1, CRHBP, CRYM, CST6, CSTA, CTSG, CXADR, CXCL14, CXCL8, DAPK1, DCLK1, DHCR24, DLK1, DNAJA3, DNAJC12, DSC1, DSG1, DSP, ECM1, EEF1A2, EIF1AY, EIF5A, ELANE,
ENPP4, EREG, ESR1, EZR, F5, FCGR3B, FEM1B, FGG, FGR, FLG, FPR1, G0S2, GABRP, GAD1, GAL, GALNT6, GATA3, GATAD2A, GCA, GLDC, GRIA2, HAL, HIP1R, HMG20B, HMGN5,
HMOX2, HOPX, HPD, HPX, HS2ST1, HSD17B2, IDH1, IFI27, IGFBP1, IL1R2, IL1RN, IL32, INSIG2, IPO13, ITIH2, KANK1, KAZN, KCNJ16, KDM5D, KHDRBS3, KLK5, KLK7, KRT1, KRT14, KRT17,
KRT2, KRT23, KRT5, KRT6A, KRT6B, LAPTM4B, LCE2B, LMO3, LOXL1, LRRC15, LYPD3, MAFB, MAN2A1, MAP7, MAPT, MBP, MMP7, MRPS30, MSRB1, MSX1, MT3, MTCL1, MYC, NAMPT, NAV3,
NDFIP1, NHERF1, NOTCH2, NOVA1, NPTX2, NPY1R, NRGN, NRN1, NTRK2, ORM1, OXTR, P4HB, PAK1, PDZD8, PDZK1, PDZK1IP1, PERP, PI3, PKP1, PLIN2, PLXNC1, PPIF, PPL, PRG2, PRTN3,
PTPRZ1, QPCT, RBP1, RHOB, RNASE1, RNASE2, RNF128, RPS4Y1, RREB1, RUFY3, RUNX1, S100A12, S100A2, S100A7, S100A8, S100A9, SAT1, SCGB1D2, SCGB2A1, SCGB2A2, SCUBE2, SDC1, SEL1L3, SELENOP, SERPINA1,
SERPINA3, SERPINA5, SERPINB2, SERPINB5, SERPINC1, SEZ6L2, SFN, SHTN1, SLC11A1, SLC17A7, SLC1A1, SLC39A14, SLC67A1, SLC7A1, SLPI, SNAP25, SNX10, SOD2, SORD, SOX9, SPARCL1, SPINT1, SPRR1B, STK10, STXBP2,
SUB1, SULT1C2, SYBU, SYN1, SYT1, TACSTD2, TBC1D9, TCN1, TLR4, TM4SF1, TM4SF4, TMEM45A, TNFAIP6, TPD52, TPP1, TRIB3, TUBA4A, TXNDC9, UGT2B28, USP7, VNN1, VTN, WLS
